# DNAJC30

Organism: Homo sapiens
Source: Harmonizome dataset CM4AI KOLF21J CRISPRi Gene Perturbation Atlas
Set type: gene perturbation
Association: gene-gene perturbation associations by differential expression of gene A following perturbation of gene B
Measurement: gene expression by RNA-seq

DnaJ (Hsp40) homolog, subfamily C, member 30. This intronless gene encodes a member of the DNAJ molecular chaperone homology domain-containing protein family. This gene is deleted in Williams syndrome, a multisystem developmental disorder caused by the deletion of contiguous genes at 7q11.23. [provided by RefSeq, Jul 2008] (NCBI Entrez Gene Database, 84277)

Increased expression (219):
CFHR3, OR2B6, SKOR2, TMEM100, CCDC141, KCNJ8, KCNJ9, KCNJ4, PLCH2, SIGLEC7, GABRA2, GPR151, TMEM151A, GJA4, GPR75, COL20A1, CFAP74, MYO7A, DNAJC5B, MS4A4E, SCG2, NPPC, TNFRSF6B, SSTR5, GYPB,
CCDC38, WNT8A, MUC20, CRYGN, AVP, CHD5, LGALS2, CPLX4, RAC2, XPA, DPPA3, PHYHIPL, NUGGC, ADAD2, SPINT3, HCRTR2, TCAF2, C3orf22, C2orf80, RGPD3, PARP10, SLC28A2, KLLN, PIGZ, SPMIP10,
CCN3, ALPG, GPAT3, PTH1R, ST6GALNAC2, ACER1, ASB11, KRT86, TBC1D3L, LMNTD1, HTD2, DNAI7, CIROZ, DRC5, SPMIP8, H3C13, ACP4, UBE2L5, TEX46, TAMALIN, MSANTD5, CCN5, WDR64, IMPG2, C1QL2,
IL5, COL6A6, C3orf80, IRF4, VIT, PCDHA2, DPF3, CES1, ANGPT4, C1QTNF1, GJD2, SMTNL1, ARL14EPL, OR7D2, GDF6, FAM131C, CLEC17A, PLB1, S100B, CCR9, CCR4, FABP9, CFAP47, WFDC8, DND1,
NOX1, CXCR2, CXCR6, KLHL6, PLA2G2A, EFCAB3, CLDN34, BCL2L15, TCEA3, PFN4, CNTF, HMGB4, CCDC152, ITGBL1, SULT2A1, SPINK9, NIPAL4, SAMD5, NUPR1, CCDC27, CYS1, PEBP4, TBX1, CPA2, CEL,
CPA3, CPA4, TP63, TMED6, PRH2, CD53, SDS, NT5C1B, UBXN10, EFCC1, CABP5, PPP1R3C, TAS2R46, SLC31A2, NKPD1, LPO, DKK2, APOA1, GHRH, CD34, EBI3, TPH1, CHST5, PRSS21, BTBD19,
RAMP1, SLC10A6, OR52N1, TGM7, TGM1, STAB1, ERMN, NMBR, DMTN, SLA, TBC1D28, TM4SF19, GYS2, MT1A, SLC51B, NUTM2D, CNR2, GDPGP1, GLT6D1, EMILIN2, HPSE, PNMA8A, CIBAR1, NRG1, SYCP3,
JAK3, CDC34, MACROD2, LNPEP, ARHGAP26, JMJD7, INSL3, FRAT1, LTBR, SPMIP6, DCDC2B, ZXDC, STXBP5L, APOBEC3C, UACA, THRAP3, MED22, H3C10, FAT3, ST3GAL1, ANKRD12, TERT, RHOF, DDX39B, RPL23,
NOPCHAP1, CCER2, SULT1A3, SHANK2, WDR17, SNURF, SYNE2, SRBD1, TSC1, KRT10, FAM124A, KCTD12, LAMA4, AP1S3, HNRNPM, TBC1D1, PPP2R5A, RBBP8, SLC75A1

Decreased expression (101):
OTOGL GPATCH1 GREB1L PTAFR MOB3A PTPRQ KCNS1 SCRG1 ABCC3 ABCC2 TOR4A ARHGAP20 FNDC9 COL11A2 GABRA4 TP53INP2 CYP3A7 KLHL41 CDH15 GBX1 LOC124903233 HJV TRIM3 LINGO3 GPR34
PLN SSC5D C20orf203 BEST3 SPMAP2L ARHGEF38 SLC27A1 TNFRSF25 ATL2 PLP2 SLC5A10 DUSP28 KCNQ4 BRIP1 LRRFIP2 FGF14 EFCAB5 TXNL4A TFAM FLT1 DOCK10 COX5B ZNF280B CDC23 GDPD2
PTPRA ZHX1 IQCC CRTAC1 H2BC10 TRIM35 ZNF319 TMEM278 RELT PLA2G15 MACO1 VSTM4 THUMPD1 LMOD1 TFDP2 C8orf34 SH2D5 IGFBP5 CFAP57 GPRIN1 ACTC1 RABL2A CTSL SHISAL1 PIGQ
TRAK2 UBB PTAR1 HYAL1 LSM11 SLC5A5 ADCYAP1R1 STX7 GREM2 SBK1 STEAP1 TARBP1 RMDN2 HPS5 PCDHB3 AAK1 GPR27 HEBP1 TBC1D4 SPIRE2 IWS1 NECAB1 CAMK2N2 ASAH1 SMIM11
SNX10
